Set: Striatum RNA M11 Module (Greenyellow) PMID26900923
Species: Homo sapiens
Database: Enrichr library HDSigDB Human 2021
Study: PMID:26900923
Set type: gene signatures collected for Huntington's disease research
Resource: https://www.hdinhd.org/

Genes (231):
ABHD4, ACO2, ACSBG1, ACSL3, ACSS1, ADHFE1, ALDH1L1, ALDH1L2, ALDH6A1, ALDOC, ALOX15B, AOX1, APPL2, ARHGAP4, ARSG, ASPA, ASRGL1, AVEN, AXL, BCAN, BIRC7, CA2, CARD10, CAV2, CBS,
CCP110, CD63, CDC42EP2, CDH5, CDK2, CECR2, CGNL1, CHI3L1, CLDN10, CLDN11, CLN8, COL15A1, COXFA4L2, CPE, CRYAB, CRYBG2, CSRP1, CXCL12, CXXC5, CYP4F11, CYP4F12, CYP4F2, CYP4F3, DBNDD2, DCN,
DEPDC1B, DESI1, DNAI2, DOC2GP, EDNRB, EFHD1, EFNB3, ELK3, ELOVL1, ELOVL5, EMP3, ENG, ENPP4, EPAS1, ERBB3, ERMN, EVA1A, FA2H, FADS2, FAM43A, FBXW12, FCGRT, FCRLB, FERMT2, FGFR2,
FGFR3, FMNL3, FMO5, FNBP1, FRMD8, FRMD8P1, FTH1, FXYD1, GAB1, GATM, GJA1, GJC3, GNA12, GPR37L1, GPRC5B, GRAMD2B, GSTM1, GSTM2, GSTM5, GUCY2D, HAPLN2, HSPA12B, ID2, IGFBP5, IL1RAP,
IL33, INSIG1, ITIH3, JUN, KCNK13, KCNK5, KHK, KIAA0930, KIF1C, KIFC3, KLK6, KRT28, LCAT, LGI4, LITAF, LMOD1, LRRC75B, LY6G6D, LY6G6F, MACIR, MAL, MAPK12, MBP, MCAM, MGP,
MICALL1, MIR208A, MKS1, MLC1, MMRN2, MOBP, MSN, MTSS2, MYH14, MYH6, MYL9, NDRG1, NDRG2, NEAT1, NIBAN2, NKAIN4, NPPC, OR10AD1, OSBPL7, OSGIN1, OVGP1, PACS2, PADI2, PARP3, PBXIP1,
PDE8A, PEAR1, PECAM1, PEX5L, PHKG1, PHLPP1, PIP4K2A, PKD2L1, PKP4, PLA2G7, PLAAT3, PLCB3, PLCL1, PLEKHH1, PLP1, PLS1, PLTP, PM20D1, PMP22, PODXL, PRR18, PRXL2A, PTGR2, PWWP3A, PYGB,
QDPR, QKI, RAB3IL1, RARRES1, RASGRP3, RASSF2, RCAN2, RELA, RHOG, ROBO4, RORC, SCARF1, SCD, SEC14L5, SERPINB1, SERPIND1, SFXN5, SH3TC1, SLAIN1, SLC20A2, SMAD7, SPARCL1, ST6GALNAC3, STMN4, SVEP1,
TAF7, TCN2, TF, TGFB3, THRSP, TIE1, TIMP4, TLCD3A, TLE2, TMBIM1, TMEFF2, TMEM63A, TNFAIP2, TNFRSF1A, TNS2, TP53INP2, TPM4, TPRKB, TRIM59, TSPAN2, UGT8, UNC5B, VAMP3, VDR, VSIR,
VTN, VWA1, WNT7B, WRAP53, WWTR1, ZFP14
